Organism: Homo sapiens
Source: Enrichr library LINCS L1000 Chem Pert
Set type: genes differentially expressed after treatment with a drug or compound
Resource: https://clue.io/

Up-regulated or higher (42):
- STX16 (syntaxin 16)
- BCL6 (BCL6 transcription repressor)
- APAF1 (apoptotic peptidase activating factor 1)
- CPD (carboxypeptidase D)
- ITGB3 (integrin subunit beta 3)
- HMBS (hydroxymethylbilane synthase)
- CD164 (CD164 molecule)
- INO80B (INO80 complex subunit B)
- KLHL35 (kelch like family member 35)
- CCNH (cyclin H)
- CEP76 (centrosomal protein 76)
- ABCA1 (ATP binding cassette subfamily A member 1)
- MYL9 (myosin light chain 9)
- CDC6 (cell division cycle 6)
- NFIB (nuclear factor I B)
- PTMA (prothymosin alpha)
- CD4 (CD4 molecule)
- GPER1 (G protein-coupled estrogen receptor 1)
- TAFAZZIN (tafazzin, phospholipid-lysophospholipid transacylase)
- ICMT (isoprenylcysteine carboxyl methyltransferase)
- ORC1 (origin recognition complex subunit 1)
- EFHD1 (EF-hand domain family member D1)
- RASA1 (RAS p21 protein activator 1)
- CDC42EP1 (CDC42 effector protein 1)
- CDYL (chromodomain Y like)
- AKAP9 (A-kinase anchoring protein 9)
- HYOU1 (hypoxia up-regulated 1)
- CCKBR (cholecystokinin B receptor)
- LRBA (LPS responsive beige-like anchor protein)
- AASS (aminoadipate-semialdehyde synthase)
- CCND2 (cyclin D2)
- TMEM109 (transmembrane protein 109)
- KIF18B (kinesin family member 18B)
- DMPK (DM1 protein kinase)
- IFNA2 (interferon alpha 2)
- ASPH (aspartate beta-hydroxylase)
- PRCP (prolylcarboxypeptidase)
- MVB12B (multivesicular body subunit 12B)
- NRAS (NRAS proto-oncogene, GTPase)
- GHRHR (growth hormone releasing hormone receptor)
- CREB1 (cAMP responsive element binding protein 1)
- OSBPL7 (oxysterol binding protein like 7)

Down-regulated or lower (53):
- KDR (kinase insert domain receptor)
- CTRB2 (chymotrypsinogen B2)
- TLR4 (toll like receptor 4)
- ACSL1 (acyl-CoA synthetase long chain family member 1)
- WDR26 (WD repeat domain 26)
- ELK1 (ETS transcription factor ELK1)
- GFPT1 (glutamine--fructose-6-phosphate transaminase 1)
- ANXA2P1 (annexin A2 pseudogene 1)
- APOA1 (apolipoprotein A1)
- CSN1S1 (casein alpha s1)
- AKIRIN2-AS1
- CDT1 (chromatin licensing and DNA replication factor 1)
- ANXA2P2 (annexin A2 pseudogene 2)
- CDK17 (cyclin dependent kinase 17)
- EP400 (E1A binding protein p400)
- CRCT1 (cysteine rich C-terminal 1)
- CYP2A7 (cytochrome P450 family 2 subfamily A member 7)
- CSN2 (casein beta)
- PPIE (peptidylprolyl isomerase E)
- IDUA (alpha-L-iduronidase)
- CASP10 (caspase 10)
- RENBP (renin binding protein)
- SCCPDH (saccharopine dehydrogenase (putative))
- ERC2-IT1 (ERC2 intronic transcript 1)
- CRISP3 (cysteine rich secretory protein 3)
- COPS8 (COP9 signalosome subunit 8)
- CEBPE (CCAAT enhancer binding protein epsilon)
- ARHGAP35 (Rho GTPase activating protein 35)
- MYDGF (myeloid derived growth factor)
- NTRK2 (neurotrophic receptor tyrosine kinase 2)
- ZNF443 (zinc finger protein 443)
- COPS7B (COP9 signalosome subunit 7B)
- DKK3 (dickkopf Wnt signaling pathway inhibitor 3)
- PNKP (polynucleotide kinase 3'-phosphatase)
- ZBTB35 (zinc finger and BTB domain containing 35)
- ARHGEF18 (Rho/Rac guanine nucleotide exchange factor 18)
- ANK2 (ankyrin 2)
- GJD2 (gap junction protein delta 2)
- TFDP1 (transcription factor Dp-1)
- ASMT (acetylserotonin O-methyltransferase)
- DAXX (death domain associated protein)
- BLK (BLK proto-oncogene, Src family tyrosine kinase)
- KLK3 (kallikrein related peptidase 3)
- TPI1 (triosephosphate isomerase 1)
- RETREG2 (reticulophagy regulator family member 2)
- DPM3 (dolichyl-phosphate mannosyltransferase subunit 3, regulatory)
- CALCB (calcitonin related polypeptide beta)
- WWC2 (WW and C2 domain containing 2)
- BBIP1 (BBSome interacting protein 1)
- SUZ12 (SUZ12 polycomb repressive complex 2 subunit)
- APP (amyloid beta precursor protein)
- VIPAS39 (VPS33B interacting protein, apical-basolateral polarity regulator, spe-39 homolog)
- B4GALT1 (beta-1,4-galactosyltransferase 1)

Gene list: CPC014 HCC515 6H-BRD-A31374339-10.0
